Gene list: γ-Oryzanol_SW 1271
Species: Homo sapiens
Database: Harmonizome dataset Tahoe Therapeutics Tahoe 100M Perturbation Atlas
Description: γ-Oryzanol perturbation in SW 1271 cell line (Tahoe Therapeutics)
Set type: drug perturbation
Association: gene-drug perturbation associations by differential expression of gene following drug perturbation
Measurement: gene expression by RNA-seq

Increased expression (100):
PABPC1 TAF1D HSP90B1 TPX2 TOP2A HSP90AB1 KIF5B PTMA POLR2A HNRNPU IGFBP3 NAMPT CALU EEF2 SMC4 ANLN AKAP9 CENPF CKAP2 ANXA1 TXNRD1 NUP58 NPM1 HSP90AA1 MKI67
DSCAM DIAPH3 CKAP5 MIS18BP1 SQSTM1 YAP1 SRP54 ANKRD28 GOLGB1 MT2A SLC2A3 PJA2 HNRNPH1 P4HA1 HILPDA COG5 APLP2 CALM2 SYCP2 RSRC2 YWHAE MORF4L2 SPAG9 YBX3 DEK
RBM39 KIAA1958 CEP250 NIPBL RPS12 CANX GFPT1 KIAA1328 ABL2 NCAPD2 HSPA5 IARS1 ASPM SGO2 SPTBN1 EIF1 ECT2 HJURP PIBF1 RBM27 RB1CC1 RPL37A ARL15 GARS1 RAB1A
ARL6IP1 CCNB1 PAPOLA COPB1 SKP1 ANKHD1 CDC27 RRBP1 TM9SF2 CEP295 PCBP2 ATP11B PDGFA FUS MATR3 FAM13A KIF20B FRYL PDE4D HMMR KNL1 WDR45B RPL12 AFF4 CLTC

Decreased expression (100):
- FNDC3B (fibronectin type III domain containing 3B)
- PRKCA (protein kinase C alpha)
- DST (dystonin)
- UACA (uveal autoantigen with coiled-coil domains and ankyrin repeats)
- ZC3HAV1 (zinc finger CCCH-type containing, antiviral 1)
- HMGA2 (high mobility group AT-hook 2)
- TMSB10 (thymosin beta 10)
- ANGPTL4 (angiopoietin like 4)
- ZBTB20 (zinc finger and BTB domain containing 20)
- CD44 (CD44 molecule (IN blood group))
- MTHFD1L (methylenetetrahydrofolate dehydrogenase (NADP+ dependent) 1 like)
- SERPINE2 (serpin family E member 2)
- NALCN (sodium leak channel, non-selective)
- KCNMA1 (potassium calcium-activated channel subfamily M alpha 1)
- GAPDH (glyceraldehyde-3-phosphate dehydrogenase)
- PRSS23 (serine protease 23)
- PALM2AKAP2 (PALM2 and AKAP2 fusion)
- MAP4K4 (mitogen-activated protein kinase kinase kinase kinase 4)
- POTEF (POTE ankyrin domain family member F)
- SLC25A37 (solute carrier family 25 member 37)
- TPT1 (tumor protein, translationally-controlled 1)
- RAI14 (retinoic acid induced 14)
- PITPNC1 (phosphatidylinositol transfer protein cytoplasmic 1)
- DCBLD2 (discoidin, CUB and LCCL domain containing 2)
- AGAP1 (ArfGAP with GTPase domain, ankyrin repeat and PH domain 1)
- FMNL2 (formin like 2)
- SVIL (supervillin)
- BMPR2 (bone morphogenetic protein receptor type 2)
- NPAS2 (neuronal PAS domain protein 2)
- PRR16 (proline rich 16)
- NT5E (5'-nucleotidase ecto)
- PHLDB2 (pleckstrin homology like domain family B member 2)
- THSD4 (thrombospondin type 1 domain containing 4)
- DPYD (dihydropyrimidine dehydrogenase)
- TANC2 (tetratricopeptide repeat, ankyrin repeat and coiled-coil containing 2)
- IMMP2L (inner mitochondrial membrane peptidase subunit 2)
- OSMR (oncostatin M receptor)
- AKAP13 (A-kinase anchoring protein 13)
- PCED1B (PC-esterase domain containing 1B)
- N4BP2L2 (NEDD4 binding protein 2 like 2)
- LDHA (lactate dehydrogenase A)
- ITGA2 (integrin subunit alpha 2)
- PARD3 (par-3 family cell polarity regulator)
- DDX60 (DExD/H-box helicase 60)
- TBC1D8 (TBC1 domain family member 8)
- FTH1 (ferritin heavy chain 1)
- TIMP1 (TIMP metallopeptidase inhibitor 1)
- ERC2 (ELKS/RAB6-interacting/CAST family member 2)
- FMN1 (formin 1)
- PLOD2 (procollagen-lysine,2-oxoglutarate 5-dioxygenase 2)
- PLEK2 (pleckstrin 2)
- PTPRG (protein tyrosine phosphatase receptor type G)
- SLC38A2 (solute carrier family 38 member 2)
- SPOCK1 (SPARC (osteonectin), cwcv and kazal like domains proteoglycan 1)
- NAV3 (neuron navigator 3)
- PODXL (podocalyxin like)
- EGFR (epidermal growth factor receptor)
- RAD51B (RAD51 paralog B)
- EFNA5 (ephrin A5)
- PTK2 (protein tyrosine kinase 2)
- FLNB (filamin B)
- SLCO4A1 (solute carrier organic anion transporter family member 4A1)
- UBE2E2 (ubiquitin conjugating enzyme E2 E2)
- NDRG1 (N-myc downstream regulated 1)
- ZFHX3 (zinc finger homeobox 3)
- SEMA3C (semaphorin 3C)
- BTBD9 (BTB domain containing 9)
- RSAD2 (radical S-adenosyl methionine domain containing 2)
- SERPINE1 (serpin family E member 1)
- AKT3 (AKT serine/threonine kinase 3)
- MARCKS (myristoylated alanine rich protein kinase C substrate)
- SDCCAG8 (SHH signaling and ciliogenesis regulator SDCCAG8)
- ENO2 (enolase 2)
- LOC112694756 (uncharaterized LOC112694756)
- MAP3K20 (mitogen-activated protein kinase kinase kinase 20)
- PTPN14 (protein tyrosine phosphatase non-receptor type 14)
- ZMYND8 (zinc finger MYND-type containing 8)
- LAMA5 (laminin subunit alpha 5)
- ASAP1 (ArfGAP with SH3 domain, ankyrin repeat and PH domain 1)
- AEBP2 (AE binding protein 2)
- DLGAP4 (DLG associated protein 4)
- SMURF2 (SMAD specific E3 ubiquitin protein ligase 2)
- SH3KBP1 (SH3 domain containing kinase binding protein 1)
- WARS1 (tryptophanyl-tRNA synthetase 1)
- BRIP1 (BRCA1 interacting DNA helicase 1)
- FAM3C (FAM3 metabolism regulating signaling molecule C)
- ATXN1 (ataxin 1)
- TMEM14B (transmembrane protein 14B)
- DDX17 (DEAD-box helicase 17)
- PMEPA1 (prostate transmembrane protein, androgen induced 1)
- ERO1A (endoplasmic reticulum oxidoreductase 1 alpha)
- MACF1 (microtubule actin crosslinking factor 1)
- CDCP1 (CUB domain containing protein 1)
- UNC13A (unc-13 homolog A)
- IGF2BP2 (insulin like growth factor 2 mRNA binding protein 2)
- ITGB4 (integrin subunit beta 4)
- TRPC4AP (transient receptor potential cation channel subfamily C member 4 associated protein)
- PLEKHA5 (pleckstrin homology domain containing A5)
- ACER3 (alkaline ceramidase 3)
- KIAA1671 (KIAA1671)
